Organism: Homo sapiens
Source: Harmonizome dataset LINCS L1000 CMAP Chemical Perturbation Consensus Signatures
Set type: small molecule perturbation
Association: gene-small molecule associations by differential expression of gene following small molecule perturbation
Measurement: gene expression by L1000 assay

Increased expression (195):
SPSB1, RHOB, PNRC1, RCAN3, PELI2, TBC1D15, ANGPTL2, KHDRBS3, A2M, MKNK2, PPP1R11, RAB31, TCF7, TSC22D2, BTG1, RCBTB2, THSD7A, HBP1, IGFBP5, MMP12, ABHD6, PRUNE2, SLC33A1, CRYBG3, SLC12A2,
HSD17B7, MMUT, SLC26A2, MOAP1, FAM13A, ERC2, TSPAN7, ECHDC2, EPB41L3, UGDH, ARMCX3, USP2, RPS24, TIAM1, GULP1, PLCL1, SPSB3, ISCA1, RAB21, MUC2, GNS, CREG1, RNF44, BAG3, RYBP,
SNX7, KCNK1, EDNRB, ICAM1, ST13, ABLIM1, GNA11, GARRE1, DHDDS, FLT1, PPARD, RUNDC3B, TLE1, DYNLT3, ZNF394, RNF5, FAIM, ZEB1, MAGT1, CTSV, CYP17A1, ITFG1, CYTH4, DNAJB9, BRD2,
PTCH1, KLF9, DICER1, MAGEH1, SPARC, TM6SF1, CYP21A2, BSDC1, ERGIC2, UBE2B, HELZ, MMP11, GABARAPL2, OCEL1, VIP, ZFAND5, DYRK3, PI4K2A, SOWAHC, SLC8B1, LITAF, CPM, MACO1, MPHOSPH8, GRB10,
SAP30L, KLF7, DAAM1, CLN5, ABHD3, EFCAB11, ABHD17B, PIK3IP1, CYP27B1, ENPP2, KIF16B, CDH5, SYNJ2BP, RBMS1, ITSN2, LPP, RTL8C, RPL27A, CSF1R, PDPN, MAN2A1, SERINC5, APBB3, MOCS1, MXI1,
CHGB, FABP6, GNAQ, ZKSCAN1, RADX, CALD1, RAB5A, RNF130, XPNPEP3, MCAM, ARHGDIB, GLA, CCNT1, ZW10, VAMP1, DNAJC6, ERP44, RIOK2, RB1CC1, GOT1, IFT20, ADD3, JADE3, TTLL7, CDKN1C,
TNMD, LPIN1, MT1G, NR1H4, CNTLN, ALDOB, PTGER4, LY96, SEPTIN6, MAGEA11, XPNPEP2, GIPC2, CHD9, FABP1, GGH, FGL2, CTDSP2, FOXO3, ZNF423, NDRG4, BBX, RBM48, JAKMIP2, HAND2-AS1, GATC,
SLCO1C1, JUNB, JUP, ZNF271P, TOX, TBX3, SDHAF3, LDLRAD4, TBC1D31, EDN3, TFB1M, APC, ADGRE2, CBX7, USP15, DUSP8, LRRC19, PTPRE, FOXN3, CLDN5

Decreased expression (284):
MTNR1A, UBOX5, AARSD1, SEMA4F, TIMM22, NOTCH2, LPAR2, BECN1, PSTPIP2, TRAF2, IL3, GABRG3, TTC4, GUCY2D, HEATR6, KCNC4, NIPSNAP1, DLGAP1, PRUNE1, KRT4, PPP1R26, TRAK2, OBP2A, CARS2, FKBP10,
FAM66D, POP4, C11orf21, ANXA9, ZNF334, ANAPC1, POP1, ESRP2, EXOSC7, COL19A1, XYLT2, EXTL3, RRM1, IFNG, GSS, ASMTL-AS1, LINC00472, KIF25, PRKY, RAB27A, WNT3, SLC11A2, EML3, DDB2, PIK3R5,
SUPT16H, ERMP1, SSRP1, PSME3, FEZ1, VOPP1, AGMAT, POLA2, CDT1, DISC1, NTF3, FAM20B, OR7C1, USP39, TSPAN32, CDC25A, FGF17, PSMB5, IFNA10, MYO10, PRDM9, DNAJC17, IRX5, ARFGAP2, CEP250,
CD151, ULK4, POFUT1, RBM23, TMEM156, SIX1, C1orf35, ZNF606, ANP32B, RWDD2B, SLC2A8, APLP2, PSMB4, NCAPD3, COG4, PADI1, B4GALT2, SMARCA4, EFHC1, HBB, SEMA7A, SCRN1, S100A4, CCT3, TSSK1B,
PARD6B, MTMR10, WFDC2, IFNB1, GRTP1, PDE6G, ZNF629, WNT5B, MSMB, FEN1, ANKMY1, SNX17, DRC11, PRSS23, USP21, GP2, PHF10, TMEM161A, CLCF1, GHRH, IFNA1, DHX9, TRIM48, DCLK1, DTNB,
DUS2, UBE2C, CCT6A, ACTL7B, GEMIN4, LTBP1, NXPH3, NUP188, UNC93B1, MPP3, RAB40AL, CCN5, RRP9, AP1M2, NCR2, ARF5, SLC4A2, SPAG6, DZANK1, PRSS22, PLPP2, SLC22A17, RHBDD3, BARX2, HDAC6,
XRCC3, FGD1, POMZP3, PHLDA3, RRP1, PVT1, VAX2, PTGES, TRPM2, BICDL1, MGAT5, CASS4, PTTG2, UBP1, IL4, POLD2, GPR68, SMARCAL1, CSNK2A1, SIM2, FCER1A, CEACAM3, OR7A17, MRM2, EPHB6,
MCTP2, ADARB1, CARD14, MET, CDK5RAP1, P2RY2, ALG6, DPAGT1, HAS2, DUS1L, TEX12, TEX30, CHIA, UPK1B, COPS6, MLH1, TMEM121, MLPH, EXT1, BMP7, TIMM50, PAQR4, NCR1, SSTR4, CHMP4A,
TSBP1, MED4, MUC16, H2AC14, CACNG5, BPIFA1, OTUB2, SLC22A3, PARP3, C11orf16, CCT4, B4GALT5, INPPL1, RRP7A, KDM8, PFKP, P2RY10, VEGFC, APH1B, SLCO1B3, LYPD3, RECQL4, MKS1, SRR, LMO7,
CSTA, CNOT9, LCMT2, SCGB1A1, AURKB, STAMBP, RBMX, OMP, TCOF1, DYNLT1, DCPS, RECQL5, USP9Y, PTGES2, SNF8, PI15, STK11, CFTR, SYT13, OR1A1, ADGRF1, RSAD1, ARFIP2, GBX1, WDR62,
SAA3P, PCDHGA9, NSD1, TRIP13, B3GAT3, CD40LG, PSMD4, IL2, PPP4R2, CLDN9, CHRNE, FOXA1, PTPRT, RARS2, ABCB8, KAZALD1, PPP2R3B, ULBP1, SERBP1, AGTR1, AUP1, KIAA0319, ABCA4, BCL7B, NPLOC4,
SLC26A4, KCTD17, ME3, PRKD3, SEMA3D, RPAP1, CLUL1, PAPOLB, EI24

Gene list: BRD-K96778009
